Organism: Homo sapiens
Source: Enrichr library LINCS L1000 Ligand Perturbations
Set type: genes differentially expressed after treatment with a ligand
Resource: https://clue.io/

Up-regulated or higher (153):
ABAT ABLIM1 ADGRE1 AGT AKAP12 AQP4 ASS1 ATP1B1 ATP2B1 BCL3 BIRC3 C1R C1S C3 CCL20 CCL4 CD44 CD83 CEBPD CFB CFP CHI3L2 CHPT1 CKAP4 CLIC4
COL9A3 COQ8A CSF1 CSF2 CST3 CX3CL1 CXCL1 CXCL10 CXCL14 CXCL2 CXCL3 CXCL5 CXCL8 CYTL1 DBI DHRS2 DLK1 DRAM1 DSE DTNA EBI3 EFNA1 EGR1 EHD1 EIF5A
F3 FABP7 FNDC3B G0S2 GCH1 GFAP GRAMD2B HIVEP2 HSPA8 ICAM1 ICAM2 IER3 IER5 IFIT2 IFNGR2 IKBKE IL2RG IL32 IL6 IRF1 ISG20 ITGAV JUNB KLF2 KMO
KYNU LRIG1 LTB LTF MAFB MAFF MAP3K8 MARCHF3 MARCKS MBNL2 MPO MT1X MYBPC1 NAMPT NBN NFKB1 NFKB2 NFKBIA NFKBIE NINJ1 NNMT OASL OPTN PDE4B PDE4DIP
PDGFRL PEBP1 PLAUR PMAIP1 PMP2 PPIF PSD3 PTX3 RAMP1 RELB RFTN1 RHOB RIPK2 RNF19B SAMD4A SAT1 SDC4 SELE SERPINA1 SLC11A2 SLC2A6 SLC31A2 SLC39A8 SOCS1 SOD2
SOX4 SPIB SUSD6 SUV39H1 TAPBP TCIM TICAM1 TJP2 TMT1A TNF TNFAIP2 TNFAIP3 TNFAIP6 TNFAIP8 TNFRSF10B TNFRSF11B TNFRSF9 TNFSF10 TNIP1 TRAF1 TSC22D1 UBE2E3 UPP1 VCAM1 VCAN
WTAP ZBTB18 ZC3H12A

Down-regulated or lower (170):
ACP3 ADGRL2 AHNAK2 AKR1C3 ALDH1A3 ALDH3A2 ALOX15B ANO1 ANXA4 ARG1 ARG2 ARL4C ATP11B BEX1 BLNK BLVRB C14orf132 CALD1 CAMP CAV1 CAV2 CCND2 CD24 CDC42EP3 CDC50B
CDH1 CENPE CENPU CES1 COL5A2 CPB1 CPOX CRABP2 CRYBG3 CTNND1 CXADR CYP4B1 CYP4F3 DAB2 DACH1 DCAF10 DHRS3 DHRS9 DSP DST EHF EML1 EMP2 ESR1 FCGR3B
FGFR2 FLNB FLRT2 FLRT3 FOLR1 FOXD1 FST FUT1 GAB2 GABRE GATA6 GCLC GJA1 GPC4 GPNMB GPX3 HACD3 HBB HIC2 HLA-DQB1 HMG20B HMGN4 HOXB2 HOXB6 HOXB7
HPGD HPSE HYAL1 IL1R2 ITGA6 ITGBL1 IVNS1ABP JCAD JCHAIN KAT6B KCNJ15 KCNK3 KDM5D KLK10 KLK11 KLK5 KLK7 KLK8 KRT15 KRT5 LAMB1 LAMP5 LCN2 LDOC1 LEPR
LGR4 LPAR6 MBP MDFIC ME2 MEF2C MEIS2 MLPH MMP1 MNDA MOSPD1 MS4A3 MTA1 MYOF MYRF NID1 NMU NRP1 NXN OLFM4 OLFML2A ORC1 PALMD PDIA3 PFN2
PLXNC1 PPP1R3C PPP2R5E RAB38 REEP1 RGCC RGS5 RIPK4 RNASE6 ROCK1 RREB1 S100A14 SCD SCGB1D2 SDC1 SELENOP SERPINB2 SIK1 SLC5A3 SOCS2 SPON1 SRGN ST6GAL1 ST6GALNAC2 STON1
STX3 TASOR TBC1D16 TCN1 TES THBD TNFRSF21 TPBG TPD52L1 TRIB3 UGDH UNC13B VEGFA WDR41 WNK1 WWTR1 YAP1 ZNF148 ZNF395 ZSCAN31

Gene set: IL1-MCF7
